GSE154198 Passage22 Hs Chip Hepatocyte
Homo sapiens, Enrichr library Diabetes Perturbations GEO 2022

Study: GSE154198
Set type: genes differentially expressed in disease samples or models against controls
Resource: https://appyters.maayanlab.cloud/#/Gene_Expression_T2D_Signatures

Up-regulated or higher (209):
CD53, GSTA1, DSC3, PCSK5, UBD, APOE, ZSCAN18, GHR, RNF128, EFNA1, MAFB, AGT, GPX3, UGT2B4, ITGB2, IL1R2, CD93, ALOX5AP, HEPH, TACSTD2, SULT1C2, CHST15, GPC3, MGP, FCER1G,
ZIC1, GATM, SLC27A2, FCGR3B, NPPB, ZBTB16, ANXA8L1, C1QA, NEFH, VSIG4, SORBS2, C6, MSX1, APOH, ANGPTL4, COL14A1, WT1, IGFBP1, BCHE, APOC1, ATP1B1, GPC4, MYRF, ITIH2, SNX10,
SERPINA5, NR1H4, ORM1, FGB, ALDH1A1, MAF, HPD, SYNE2, S100A8, AADAC, MXRA5, TDO2, C7, PITX2, SCRG1, KRT19, KRT7, RARRES2, UGT1A3, SORBS1, ORM2, RPS4Y1, CPB2, SPP1, F13A1,
CPE, C1QB, MAOA, MAB21L2, GPX2, CHI3L1, TPD52, DCLK1, COL11A1, PIEZO2, FGG, CCL20, ITM2A, SAA2, ANKRD36B, CXADR, DKK2, QPCT, A2M, APOA2, RARRES1, CFI, ID1, KDM5D, SLPI,
CYP3A4, PEG3, BEX4, CYTL1, AUTS2, TNFSF10, SERPINA7, IL33R, AHSG, C3, HCLS1, GLDC, CD163, KRT8, MRC1, LAPTM5, DAPK1, NDN, CXCL2, ALOX5, ID4, LBP, C5, DOK5, HGD,
SPINK1, APOB, BACE2, SERPINA1, LEPROT, SULT1E1, FABP1, FOXO1, INS-IGF2, ID3, SFRP4, CFB, LIMCH1, SERPINA3, VAMP8, FGL1, GAS1, OLFML2B, COX7A1, HPR, KDR, SAA2-SAA4, CXCL8, TF, F5,
A1CF, SEBOX, GC, INHBE, TTR, PROM1, GPX7, HPX, EIF1AY, CD24, CDH6, NAP1L3, CDH1, NRCAM, MFAP5, FGA, RNF144A, FGFR2, ALB, ZNF423, FLRT3, CLEC7A, ANK3, TM4SF4, ENPP2,
CD200, PDPN, MS4A4A, SLC39A8, CYP3A7-CYP3A51P, DEPTOR, HES1, RBP1, CP, PKP2, CYP3A5, CRISPLD2, PDLIM4, CD14, LYZ, CPM, ACKR3, DIRAS2, TMEM176B, PON1, IGFBP2, NEBL, MAOB, SIX2, ISLR,
CXCL5, RBP4, CEACAM1, AMBP, HP, DDX3Y, DDIT4, CXCL6, RRAGD

Down-regulated or lower (198):
ADAMTS1, ADGRE1, ADH1B, AK5, ANGPT1, ANGPTL2, ARHGAP22, ARHGEF28, ARL4C, AVPI1, AXL, B3GALT2, BAALC, BDKRB2, BDNF, BFSP1, CA11, CACNA2D3, CADM1, CAMK1G, CAMK2N1, CAND2, CCL11, CCL2, CCND1,
CDA, CDC42EP3, CDCP1, CDH10, CDH18, CDH4, CDKN2A, CH25H, CHRNA1, CHST7, CITED2, CNIH3, CORIN, CORO2B, CPA3, CPED1, CRHBP, CYB5R1, DBP, DENND1A, DENND2A, DKK3, DOCK10, DPF3, DRAM1,
ECM1, EDN1, EGF, EML1, EPB41L1, EPB41L3, ERCC6, EREG, ETHE1, F3, FCMR, FGF5, FOLR3, FOXD1, FST, FZD7, GABRB1, GALNT12, GALNT6, GAS6, GDF5, GMPR, GPER1, GPR37, GPSM2,
GREM1, GSG1, GYG1, HDAC9, HMGA2, HOXA1, HOXB2, HOXB5, HOXB6, HSPB3, IFIT1, IGFBP5, IL11, INPP4B, ITGA7, KCNJ8, KCNK2, KCNN2, KIAA0513, KIT, KRTAP1-1, LAMB3, LIF, LOC100653049, LOC728392,
LPXN, LRIG1, LRRC17, LSS, MAP1A, MBD3, MGLL, MME, MMP1, MOXD1, MTMR11, MYBL1, MYO5A, MYOZ2, NF2, NFE2L3, NPTX1, NRGN, NT5E, NTF3, OPN1SW, OSBPL3, OXTR, P2RX5, P3H3,
PDCD1LG2, PDE1C, PDXK, PHTF2, PIK3CD, PKNOX2, PLAU, PLCB4, POPDC3, PPP1R15A, PPP2R3A, PRELP, PRPH2, PRPS1, PRSS12, PSG1, PSG11, PSG2, PSG3, PSG4, PSG5, PSG6, PSG7, PSG9, PSMB9,
RAC2, RAMP1, RCAN1, RCAN2, RGS20, RGS4, RGS7, SAMD4A, SCG5, SCN3A, SCN8A, SECTM1, SEL1L2, SEMA3A, SERPINB2, SERPINB7, SFRP1, SGCD, SLC20A2, SLC6A15, SMURF2, SP100, STAT1, STEAP1B, STK17B,
SYNC, SYT1, TAC3, TAOK3, TCF21, TENM4, TFAP2A, THBS1, TLE4, TMEM158, TMEM35A, TMEM47, TNC, TNFRSF11B, TNFRSF25, TOR4A, TRHDE, TRPC4, ULBP2, VIPR1, WNT5A, WNT5B, ZNF528
